Organism: Homo sapiens
Source: Harmonizome dataset Carcinogenome Chemical Perturbation Carcinogenicity Signatures
Set type: small molecule perturbation
Association: gene-small molecule perturbation associations by differential expression of gene following small molecule perturbation
Measurement: gene expression by L1000 assay

Increased expression (74):
- PTGS2 (prostaglandin-endoperoxide synthase 2)
- HERC6 (HECT and RLD domain containing E3 ubiquitin protein ligase family member 6)
- SLC5A6 (solute carrier family 5 member 6)
- HBA1 (hemoglobin subunit alpha 1)
- IKBKE (inhibitor of nuclear factor kappa B kinase subunit epsilon)
- HBB (hemoglobin subunit beta)
- PRPS2 (phosphoribosyl pyrophosphate synthetase 2)
- VAV3 (vav guanine nucleotide exchange factor 3)
- MICALL1 (MICAL like 1)
- DDX60 (DExD/H-box helicase 60)
- GTPBP8 (GTP binding protein 8)
- EPHX3 (epoxide hydrolase 3)
- EIF2B5 (eukaryotic translation initiation factor 2B subunit epsilon)
- PAQR3 (progestin and adipoQ receptor family member 3)
- WASF3 (WASP family member 3)
- CTSO (cathepsin O)
- MARCKSL1 (MARCKS like 1)
- IFI35 (interferon induced protein 35)
- LYN (LYN proto-oncogene, Src family tyrosine kinase)
- LHFPL2 (LHFPL tetraspan subfamily member 2)
- TRIM6-TRIM34 (TRIM6-TRIM34 readthrough)
- AGA (aspartylglucosaminidase)
- SF3B4 (splicing factor 3b subunit 4)
- UBE2D1 (ubiquitin conjugating enzyme E2 D1)
- FLVCR2 (FLVCR choline and putative heme transporter 2)
- IRF2 (interferon regulatory factor 2)
- FAM184A (family with sequence similarity 184 member A)
- ZAP70 (zeta chain of T cell receptor associated protein kinase 70)
- GADD45G (growth arrest and DNA damage inducible gamma)
- ALCAM (activated leukocyte cell adhesion molecule)
- GRAMD4 (GRAM domain containing 4)
- CENPC (centromere protein C)
- PHLPP1 (PH domain and leucine rich repeat protein phosphatase 1)
- ARMCX5 (armadillo repeat containing X-linked 5)
- ARB2A (ARB2 cotranscriptional regulator A)
- SLC25A13 (solute carrier family 25 member 13)
- LY75-CD302 (LY75-CD302 readthrough)
- PRR7 (proline rich 7, synaptic)
- TULP4 (TUB like protein 4)
- MSL2 (MSL complex subunit 2)
- HEATR3 (HEAT repeat containing 3)
- LSM6 (LSM6 homolog, U6 small nuclear RNA and mRNA degradation associated)
- OAS2 (2'-5'-oligoadenylate synthetase 2)
- GBE1 (1,4-alpha-glucan branching enzyme 1)
- PLP1 (proteolipid protein 1)
- DLK1 (delta like non-canonical Notch ligand 1)
- TM4SF1 (transmembrane 4 L six family member 1)
- OGFRL1 (opioid growth factor receptor like 1)
- DMAC2 (distal membrane arm assembly component 2)
- HDAC4 (histone deacetylase 4)
- DENND1C (DENN domain containing 1C)
- CD96 (CD96 molecule)
- RALY (RALY heterogeneous nuclear ribonucleoprotein)
- SPRY2 (sprouty RTK signaling antagonist 2)
- OSTM1 (osteoclastogenesis associated transmembrane protein 1)
- ACSL5 (acyl-CoA synthetase long chain family member 5)
- ASPSCR1 (ASPSCR1 tether for SLC2A4, UBX domain containing)
- AP1S2 (adaptor related protein complex 1 subunit sigma 2)
- CD40LG (CD40 ligand)
- NETO2 (neuropilin and tolloid like 2)
- IL21 (interleukin 21)
- STAT5A (signal transducer and activator of transcription 5A)
- TRIM5 (tripartite motif containing 5)
- LRRC20 (leucine rich repeat containing 20)
- MBNL1 (muscleblind like splicing regulator 1)
- RNF43 (ring finger protein 43)
- FRG1 (FSHD region gene 1)
- ZBTB38 (zinc finger and BTB domain containing 38)
- TMEM123 (transmembrane protein 123)
- GNG12 (G protein subunit gamma 12)
- GATA3 (GATA binding protein 3)
- HIVEP3 (HIVEP zinc finger 3)
- BICRAL (BICRA like chromatin remodeling complex associated protein)
- RBL1 (RB transcriptional corepressor like 1)

Decreased expression (93):
DNM1L, NPDC1, YARS2, LDHD, TEX10, KIF14, XPO7, TRAPPC3, UBE3C, LRPAP1, KRT14, COG5, VTI1B, ERGIC2, IPO8, MED21, RNF167, DUS4L, COPS7A, RNF146, WDR26, CAPRIN2, SPATS2, NGRN, SRPK2,
HSPD1, TRAPPC14, INTS13, SCYL2, RNASE2, JAK1, RFXAP, PKP2, DDX11, HTD2, SLC6A15, CRYZL1, SINHCAF, ADPRM, PMS2, POLR2J3, MLF2, POM121, PPP2R5E, CMAS, MRPL39, LIG4, FGD1, TAF12, EXOC5,
BPHL, BMAL2, TMBIM1, TSPAN1, TWSG1, AZU1, SGPP1, GATD3, RESF1, ATP6V1F, DCTN4, MRPS15, RARS1, UBE2H, ZNF12, LRRC42, CA2, IGFBP6, CDK5, MBOAT2, ASH1L, USP21, ASPM, VPS39, DNM3,
TMEM115, TULP3, TMEM230, OGDHL, ZNF510, PSMD6, FAM193A, MDFI, NDUFS2, DPP3, CNTN1, UBA52, LPAR3, MAVS, PDXK, HEMK2, ASAP2, DFFA

Gene set: CRCGN017_MCF10A.WT.HP_24H:G09
1-phenyl-2-thiourea 11.39 um perturbation at 24 h in MCF10A.WT.HP (Carcinogenome)
